Gene list: MARCKSL1
Species: Homo sapiens
Database: Harmonizome dataset CM4AI KOLF21J CRISPRi Gene Perturbation Atlas
Description: MARCKS-like 1. This gene encodes a member of the myristoylated alanine-rich C-kinase substrate (MARCKS) family. Members of this family play a role in cytoskeletal regulation, protein kinase C signaling and calmodulin signaling. The encoded protein affects the formation of adherens junction. Alternative splicing results in multiple transcript variants. Pseudogenes of this gene are located on the long arm of chromosomes 6 and 10. [provided by RefSeq, Jun 2012] (NCBI Entrez Gene Database, 65108)
Set type: gene perturbation
Association: gene-gene perturbation associations by differential expression of gene A following perturbation of gene B
Measurement: gene expression by RNA-seq

Increased expression (223):
S100B, HTR1B, DDX47, ACTL8, MPPED1, MS4A13, IRF5, LOC124901449, TMEM150B, PCDH12, CASS4, TNFRSF6B, CKM, GAD1, CACNG3, GPR33, WNT8B, CHRND, ALDH8A1, ASB17, CARD18, DNAJC5B, RSPO3, GPR52, OR2J3,
CDKN2B, TNFSF14, BSND, MBLAC1, EPPIN, CD19, CD1C, PBOV1, KRT78, SULT6B1, FAM81B, KIAA1755, SLC10A6, DHRSX, RBP4, PITX2, CIB4, FOXJ1, MYOM3, NCKAP1L, C9orf152, MS4A14, MROH2B, LRRC10B, MOGAT3,
SLC28A2, APOA1, GNG5B, XKR3, DYNLRB2, CSAG1, LTA, GDF6, PCK1, ZNF593OS, S100G, SRPK3, IQCF1, SEPTIN12, PLAAT2, CCN5, TMEM275, HTD2, H3-5, AVPR1A, LTB4R2, CDKN2A, CCR3, PRR4, OR2A25,
FPR2, HBA2, SLC22A16, PLVAP, PIGZ, SLFN11, ENPP7, PVRIG, RAB41, TPTE, TLR8, KCNAB1, ZSWIM2, TNFRSF18, ITK, CLDN2, KLHL33, CEMP1, IRX5, CYP4F22, SST, LCNL1, IL40, DNAH12, KLK3,
LRRC46, FSHR, ACOX2, PCDHGB5, UTS2B, LGALS9B, TG, SMIM22, SCNN1B, CDRT15L2, KLK12, CLDN34, MAB21L1, PKDREJ, WFDC8, UGT2B17, ODF4, TTC9B, WNT7B, TPSG1, CDHR5, CYSLTR1, CXCR6, KLHL6, ISL2,
LRRK2, ERMN, SYNGR4, KAZALD1, C22orf31, SLC17A3, FCER1A, OR11G2, CCDC177, APOL1, CETP, AGBL4, TMPRSS15, CFI, XCR1, GP2, CHRDL2, OR14A2, NPY2R, PAG1, HOXA7, BCL2L15, CD28, KCNC2, ONECUT3,
CYBB, MGP, ZMYND10, POTEI, FITM1, ABCA10, ALOX15B, WNT10B, FBXO32, VSTM2L, ELFN2, MUCL3, MEMO1, CTR9, SLC25A29, KLF8, MED15, SERTAD1, DNALI1, PGBD1, PEA15, SENP1, PRH1-TAS2R14, ACADVL, STPG2,
NTMT2, EPM2A, NAE1, KIFBP, SLCO1C1, EBLN2, ZNF841, CAVIN4, KATNAL1, TACR1, ZAN, TSHZ3, TEX14, METTL15, KLHDC7A, SNRNP48, EPB41L4A, GATA4, LRRC63, FKBP8, ZAP70, SCNN1G, PPP2R5D, FXN, ARMCX3,
ITPR1, HEATR5B, TMED3, PLCXD3, SCYL3, UBE2J1, PROZ, PCDHGA1, THPO, NKAIN3, OCRL, DNAJC24, TOR1AIP1, FN3K, FURIN, CDK16, VCF2, SMCHD1, ITGAV, RBBP6, PGAP1, HAVCR2, CBX4

Decreased expression (105):
MARCKSL1, PCDHA1, ABCG8, ZNF70, CD177, SLC26A8, GPR20, PGA5, TMPRSS11F, SLC7A4, C2orf78, PDZD9, TMEM191B, GLRA3, PRSS36, AIPL1, NWD1, CORO1B, GYPB, NFE2, NFAM1, UBA7, VAX2, CCDC27, C2CD4D,
BLNK, MC1R, WNT9B, ERVFRD-1, PTPRA, LGSN, ITGB3, EMILIN2, EAF1, EIF4E1B, OAZ3, CCDC159, ACE, SAP25, TLCD3B, AKAP5, KLF6, NDUFS6, ICAM4, PRAG1, ELOVL7, RASGRF1, LHX8, JPH4, ROR2,
ELK3, CLTC, NBR1, BACE2, MYO18B, NALCN, SUSD1, ARFGEF2, MRPL46, MMP23B, ADAMTS9, SCIN, WFS1, DUSP26, PRR11, GBX1, SOX7, PRSS50, CYP4Z1, KMT5A, RASA4B, NPIPA7, CCDC158, NOXA1, ZNF81,
MMD2, PLA2G4A, C2orf69, TK1, FGF11, VHL, KCTD5, SLCO4C1, PON2, CRACR2B, PIM2, GABPB2, BRD2, CERS3, GYPE, TMEM161A, TOR2A, MYOZ3, RAB5B, PDE5A, ZNF181, FAM193A, ITGB5, ALS2, TMEM185A,
NRG3, USP12, ACTR2, IL4I1, TARBP2
